Gene set: BRD-A20697603_598226_PHH_24.0_h_10.0_um
Species: Homo sapiens
Database: Harmonizome dataset LINCS L1000 CMAP Signatures of Differentially Expressed Genes for Small Molecules
Set type: small molecule perturbation
Association: gene-small molecule associations by differential expression of gene following small molecule perturbation
Measurement: gene expression by L1000 assay

Increased expression (47):
HBB, TEX10, PBX3, CXCL8, CBR3, NOTCH2NLA, LYPD1, ATP6V0B, MECOM, SLC7A11, TGFBI, WNT5A, SFRP4, IL7R, KIF14, CYP1B1, DHRS2, PLPPR4, DNAJA1, BMERB1, SLC5A3, PCDH9, CD55, WLS, MLLT11,
HSPA8, FOSL1, HSPH1, HMOX1, NAA16, FKBP14, PRKCA, TENT5A, SH3YL1, CSRP1, JMJD6, BAG3, MAP1LC3B, MICB, GLRX, PNP, HSPA1A, DNAJB1, PDZD2, HSPA6, CAV1, 1060P11.3

Decreased expression (62):
FBN1 MFAP5 NT5DC2 TNFSF10 HLF RGS1 CTSH ERLIN2 PNMA2 CCL20 PXMP2 LOXL1 ID1 QKI CCND1 SLC16A1 CFB CMAHP CELF2 PARP2 NPY1R BTG2 DLK1 SQOR HLA-DPA1
RAB11FIP1 MEF2C VCAN SLC39A8 ALDH1A1 TYMS PLAGL1 RGS13 TOX TNS3 SFRP1 JCHAIN NETO2 ENPP2 DKK3 NFKBIA RELN CDC20 CCNA2 TIMM9 PDGFC BEX1 CASK HLA-DPB1 EZH2
APOC1 CRYAB CXCL2 CCN3 NDN ALCAM SPARC CD24 VCAM1 TNFRSF10B FGF13 COL4A3
